# LJP008 A549 24H-epigallocatechin-1.11

Organism: Homo sapiens
Source: Enrichr library LINCS L1000 Chem Pert
Set type: genes differentially expressed after treatment with a drug or compound
Resource: https://clue.io/

Up-regulated or higher (8):
- HOXB6 (homeobox B6)
- AQP3 (aquaporin 3 (Gill blood group))
- FOLR1 (folate receptor alpha)
- HOXB7 (homeobox B7)
- ZNF586 (zinc finger protein 586)
- NNMT (nicotinamide N-methyltransferase)
- HOXD1 (homeobox D1)
- SORL1 (sortilin related receptor 1)

Down-regulated or lower (15):
DUOX2, EGR2, ATP6V1D, ADRB2, SERPINA3, CD24, AGT, SELENOP, NEBL, PDLIM5, SERPINA5, MARCKS, TMSB15A, FMO2, IGHM
